Organism: Homo sapiens
Source: Enrichr library LINCS L1000 Chem Pert
Set type: genes differentially expressed after treatment with a drug or compound
Resource: https://clue.io/

Up-regulated or higher (44):
CLEC11A, CDHR1, EID1, INTS9, TOR1AIP1, XK, NPHP4, MPZL1, NPRL3, OGT, ARL4C, SYNRG, PPID, KCNQ1, CACNA1I, RREB1, PSMD10, DDX4, RPA1, KCND3, ZNF33B, NPEPL1, AASS, INF2, NR0B2,
ITIH4, DBI, ID3, PPP1CA, ITPR1, ZNF492, TBC1D1, HMOX1, PRNP, SYT11, BRD3OS, ID4, PPP1R14B, KRT5, H2BC8, HNRNPF, PHC1, IQCH, AP1S1

Down-regulated or lower (15):
ABCB6 AQP1 ARNT2 ATG3 ATP6V0C CACNB1 CAPNS1 CAPRIN1 CDC45 CPSF7 DDX19A DNAJC15 JADE2 VIPAS39 YKT6

Gene set: CPC008 A375 6H-vu0415113-1-10.0
